Organism: Homo sapiens
Source: Enrichr library Gene Perturbations from GEO
Set type: genes differentially expressed after knockdown, knockout, mutation or overexpression of the named gene
Resource: http://www.ncbi.nlm.nih.gov/geo/

Up-regulated or higher (226):
ABLIM3, ACSL5, ADAM8, ADGRG6, ADRB2, AGR2, AKR1C3, AMN1, ANKRD1, ANKRD22, ANO6, ANTXR2, AOX1, AREG, ARHGAP19, ARL13B, ARL14, ASNS, ATP11A, ATP2C2, B4GALNT3, BCAT1, BCL2L1, BIRC3, C1orf116,
C3orf52, C9orf72, CACNB4, CALB2, CALCB, CCND1, CD177, CDC42EP2, CDH2, CDKL2, CEMIP2, CKMT1A, CLDN1, COL12A1, CPA4, CST6, CTH, CYP24A1, CYP26B1, DDAH1, DDIT3, DKK1, DNER, DOCK4, DUSP14,
DUSP5, DUSP6, EDNRB, EFCAB10, EFR3B, EHD1, ELOVL2, EMP1, EPHA2, EREG, ETV1, ETV4, ETV5, EVI2B, FAM222A-AS1, FERMT2, FOSL1, FURIN, G0S2, GADD45A, GAL, GDF15, GFPT2, GLT8D2, GMFB,
GNG11, GNG4, GPAT3, GREB1L, H2AC25, HAUS6, HBEGF, HERPUD1, HMGA1, HMOX1, HMOX2, HS3ST3B1, HSPA13, HSPB8, ICAM2, IGKV3-20, IKBIP, IL18, IL1A, IL1RAPL1, IL20RB, IL33R, ITGA2, KLHL4, KRT15,
LAMB3, LAMC2, LAT, LAT2, LIPG, LIX1L, LOC645261, LRAT, LRATD2, MAOA, MARCHF4, MCAM, MCOLN2, MCTP1, MEIOB, MFSD2A, MLLT11, MMP1, MSRB3, MTCL3, MUC13, MYEOV, NCEH1, NCR3LG1, NIPAL1,
NME7, NMNAT2, NMT2, NOSTRIN, NPR3, NRIP3, NT5E, P2RX5, PALD1, PCDH10, PCDHB6, PEAR1, PGM5P2, PI15, PIM2, PLAU, PLK3, POGLUT2, PPARGC1A, PPM1E, PPP1R1C, PROCR, PRSS3, PRSS3P2, PSG1,
PSG5, PSG6, RAB3B, RASA3, RBM24, RGS4, RHEBL1, RHOF, RNU1-28P, RNU1-3, RNU4-1, ROPN1L, RPIA, RPSAP52, RTBDN, SCARNA16, SCEL, SEMA3B, SEMA3C, SEMA5A, SEMA7A, SERPINB1, SERPINB7, SERPINB9, SERPINE1,
SERPINI1, SGTB, SH2D1B, SH2D3A, SLC16A12, SLC18B1, SLC20A1, SLC2A3, SLC7A5, SNCA, SNORA21, SOAT1, SPRY4, SPRYD3, SPX, SSTR5-AS1, STC1, STK40, STMN3, STX11, SYBU, SYTL2, SYTL3, TAGLN3, TFPI,
TFPI2, TFRC, TGFA, TGM2, TGM4, THBD, TM4SF19, TMC7, TMCC3, TMEM255A, TMEM40, TMOD2, TMPRSS11E, TNFRSF10A, TNFSF15, TOR4A, TRIM55, USP53, VCAN, VLDLR, VSIG1, VTRNA1-3, WNT7A, YRDC, ZNF697,
ZNF702P

Down-regulated or lower (374):
AAGAB, AAR2, ABCA11P, ABRACL, ACKR2, ADCK1, ADGRF1, AFAP1L2, AFF1, AFG1L, AGO1, AGO4, AKR1B10, AKTIP, ALDH3B2, ANK3, ANKEF1, ANKRD20A1, ANKRD52, AOAH, AP1S3, AP4E1, ARHGAP20, ARHGEF3, ATG10,
ATG14, ATP8A1, ATXN7L3, BCL2L11, BLOC1S5-TXNDC5, BRCA1, C1RL, C22orf46P, C2orf15, C5, C6orf47, CALD1, CAPN7, CARF, CATSPERT, CCDC18, CCDC6, CCNE2, CDH7, CEACAM5, CENPF, CEP126, CEP162, CFAP418, CFH,
CHI3L1, CHM, CHRNA9, COIL, CPE, CRABP2, CREB3L1, CTDSPL, CTNNA1, CTR9, CTSO, CTSS, CXXC5, CYP1A1, CYP1B1, CYP2C8, DDHD2, DDX60, DENND2D, DEUP1, DHX58, DSC2, DTWD2, DUS1L, DUSP10,
DUSP19, DUT, EDC3, EDIL3, EIF5A2, EIF6, ELF3, ELMO2, EOGT, EPB41L1, EPB41L4A, EPHX1, EPHX3, ERP27, ERV3-1, ESYT1, ETV6, EYA1, EYA4, FAIM, FAM111B, FAM114A2, FAM133B, FAM230B, FANCI,
FAR2P1, FBXL13, FERRY3, FILIP1L, FIRRM, FNTB, FOS, FRG1, FRK, FXYD3, GALNT1, GATA3, GBA1, GBA1LP, GBP2, GID8, GJB7, GPAM, GPC4, GPD2, GPNMB, GPR137B, GRHL1, GTF2IRD2B, GUSBP2,
GUSBP9, GYS1, H2AC12, H2BC12, HAT1, HDGFL3, HECTD2, HENMT1, HERC5, HERC6, HIPK3, HLA-F, HOXA2, ID2, ID3, IFI44, IFI44L, IFIH1, IFIT1, IFIT2, IFIT3, IFITM1, IFITM10, IFT70A, IFT70B,
IKZF2, IKZF4, IL1R1, IL6, IMPA2, INTS9, ITGB8, ITPRIPL2, JADE2, JMY, KBTBD7, KDM2B, KIAA0319L, KIF3B, KIT, KLHL27, KLK6, KRCC1, KRT6C, LAMTOR2, LCN2, LGR4, LMNB1, LOC100049716, LOC100133315,
LRRC37A2, LRRC37A3, LRRN1, MAP2K6, MARK2, MB, MBNL1, MBNL3, MBOAT1, MBTD1, METTL25, MFSD6, MIR198, MMRN2, MOB1B, MOV10, MUC1, MUC16, MX1, MYO3A, MYO5C, NAA60, NAALADL2, NAIP, NAPEPLD,
NBPF12, NCAPG2, NCF2, NCOA1, NCOA2, NDUFB10, NEBL, NEFH, NFKBIZ, NHP2, NKX2-1, NR4A3, NREP, NUP160, OAS1, OAS2, OASL, OBI1, OR2J3, PABIR1, PABIR2, PASD1, PBX1, PCDH19, PCDH7,
PCDHB4, PCGF5, PCP4L1, PDK2, PDK4, PGLS, PIGB, PIGK, PIH1D2, PIK3CB, PIK3R3, PLAGL2, PLEKHA1, PLEKHG1, PLPP3, PLSCR4, POGLUT3, POMK, PON3, POTEH, PPP1R3C, PPP1R9A, PPP3CA, PRICKLE2, PRLR,
PRR15, PRR15L, PS1TP4, PTK7, PYM1, RAB1C, RAP2A, RAPGEF2, RBPJ, RCOR3, REPS2, REV3L, RHOBTB3, RMND5A, RNASE10, RNF111, RNF38, ROCK1, ROCK2, RPS6KA5, SAMD12, SDC3, SELENBP1, SELL, SERINC5,
SERPINH1, SESN3, SGPP2, SHOC1, SHQ1, SIDT1, SIK3, SLAIN1, SLC12A8, SLC16A14, SLC24A1, SLC26A9, SLC2A12, SLC30A1, SLC30A4, SLC34A2, SLC35B2, SLC35G1, SLC40A1, SLC44A5, SLC49A4, SLC5A4, SLCO2A1, SLITRK6, SLU7,
SMAD1, SMARCC2, SNAP29, SNORA70, SNX12, SOX2, SOX21, SPAST, SPC25, SPG21, ST6GAL1, ST6GALNAC2, ST6GALNAC5, STARD7-AS1, STIM2, STK33, STK38, STYX, SUMF1, SYNE2, SYTL4, TAF5L, TBC1D5, TBCK, TESK2,
TET2, THNSL2, THUMPD1, TLCD4, TM4SF18, TMC4, TMEM184C, TMPO, TMPRSS4, TMT1A, TNFRSF21, TNFSF10, TOPORS, TP53, TP53INP1, TP63, TRANK1, TRIM13, TRIM38, TRIM44, TRPS1, TXNIP, UCP2, UPF2, UPK3BL1,
VGLL3, VPS52, VTCN1, WDR45, WEE1, XCL1, XPNPEP1, XPO4, YAF2, ZC3HAV1L, ZDHHC11, ZFP3, ZFX, ZHX1-C8orf76, ZKSCAN3, ZMAT2, ZMYM3, ZNF345, ZNF594, ZNF608, ZNF827, ZNFX1, ZNG1F, ZSCAN16

Gene set: PTK7 KD human GSE50138 sample 702
Study: GSE50138
